Organism: Homo sapiens
Source: Harmonizome dataset CM4AI KOLF21J CRISPRi Gene Perturbation Atlas
Set type: gene perturbation
Association: gene-gene perturbation associations by differential expression of gene A following perturbation of gene B
Measurement: gene expression by RNA-seq

Increased expression (194):
RAD51AP2, CKM, RGPD3, CTRL, CNTNAP4, ACSL5, PCDHGA6, PLCL1, IL19, REP15, GJB5, CYP2F1, FAM222A, MYO7A, ZNF804A, RABGGTA, CD8A, DUSP15, GIP, MS4A4A, GPR6, TRIM17, ADGRE3, MTTP, MGAM2,
PDZD9, C8orf48, GPR151, SIRPB2, SLC6A4, OR2AG1, LGALS2, MAGED4, KYNU, SOWAHB, COQ3, MYO16, MYO1A, GALR2, TMC2, KHDC3L, SLC28A2, PARP10, OR2J3, DSG3, ASB17, TUBB1, GYPE, SLC39A2, PTGFR,
NOTUM, AIPL1, EPCIP, AJM1, CCN5, GUCY1A1, TLE7, PHF24, IRAG2, KY, RAB36, PLAAT5, TEKTIP1, CGB3, REELD1, GREP1, TMEM238L, LY6L, MAJIN, ODAPH, CBY2, DUSP29, XKR3, SPMIP1, SLC22A25,
HPR, LTBP2, KLHL30, NKX2-5, ACTL8, RS1, CPED1, MSX1, CYP3A4, C1orf162, OR51M1, SMTNL1, DYNAP, S100G, ARHGEF33, SLAMF6, TLR1, KCNAB1, MEP1B, LDHC, SLC17A6, PAGE4, CPA2, CYP4F22, HOXD3,
SCT, IL21R, KRT222, CTAGE4, EFCAB9, EFCAB8, NLRP14, HAMP, PCDHGB5, GP1BA, APOF, ZP2, CBX8, LMOD3, KLK6, TEX29, DRC7, CNGB1, CLEC18B, DKK1, IL27, SERPINB9, ERVV-2, MOBP, SLC38A8,
CISH, USP11, GDPD3, CRYBA1, CALR3, RELN, KRT15, GNG8, RP1, RNASE6, PTCRA, REEP1, LRRC31, CLCNKA, ALLC, SLX1A, GREM1, ICAM2, LOXL4, TMEM88, NAT16, OTX1, WFDC11, FGF17, TIMM10B,
OSBPL10, SLC22A9, ABCA6, SMCO3, DNAJC22, EFHC2, ZNF407, SLC10A4, PKP3, BCL2L10, SLC19A2, PTAFR, AKAP3, ADGRL4, STK26, NRG1, PACSIN3, GPR179, GRIN3A, RASD2, IFFO1, IMPG2, MOGAT3, ADRA2A, ECE2,
SIGMAR1, RAB5C, CLASP1, GLRX, C20orf204, SVOPL, CCDC158, MORN1, NDE1, TMEM175, UVSSA, ZC3H3, GEM, ENO2, SLC25A11, SLC24A3, ST6GALNAC6, LMAN2L, PDK1

Decreased expression (96):
- ZNF442 (zinc finger protein 442)
- GRIN2C (glutamate ionotropic receptor NMDA type subunit 2C)
- ATP7A (ATPase copper transporting alpha)
- ZNF534 (zinc finger protein 534)
- ZNF837 (zinc finger protein 837)
- CERCAM (cerebral endothelial cell adhesion molecule)
- GABRR1 (gamma-aminobutyric acid type A receptor subunit rho1)
- LDHD (lactate dehydrogenase D)
- NAA16 (N-alpha-acetyltransferase 16, NatA auxiliary subunit)
- KMT2B (lysine methyltransferase 2B)
- BHLHE40 (basic helix-loop-helix family member e40)
- ADAM33 (ADAM metallopeptidase domain 33)
- ZNF804B (zinc finger protein 804B)
- TMEM272 (transmembrane protein 272)
- NOS2 (nitric oxide synthase 2)
- KCNJ10 (potassium inwardly rectifying channel subfamily J member 10)
- NUTM2G (NUT family member 2G)
- MTG1 (mitochondrial ribosome associated GTPase 1)
- TRIL (TLR4 interactor with leucine rich repeats)
- DUSP10 (dual specificity phosphatase 10)
- SH2D7 (SH2 domain containing 7)
- KASH5 (KASH domain containing 5)
- REXO5 (RNA exonuclease 5)
- CLDN18 (claudin 18)
- RIPK4 (receptor interacting serine/threonine kinase 4)
- FMO2 (flavin containing dimethylaniline monoxygenase 2)
- USP47 (ubiquitin specific peptidase 47)
- SFPQ (splicing factor proline and glutamine rich)
- MTMR11 (myotubularin related protein 11)
- SLC5A9 (solute carrier family 5 member 9)
- SHISAL2A (shisa like 2A)
- POPDC1 (popeye domain cAMP effector 1)
- SSTR1 (somatostatin receptor 1)
- HYAL3 (hyaluronidase 3)
- MYL12A (myosin light chain 12A)
- KLF5 (KLF transcription factor 5)
- RIPPLY2 (ripply transcriptional repressor 2)
- CDH15 (cadherin 15)
- CNTD1 (cyclin N-terminal domain containing 1)
- SCUBE2 (signal peptide, CUB domain and EGF like domain containing 2)
- CKMT1B (creatine kinase, mitochondrial 1B)
- DENND2D (DENN domain containing 2D)
- UPK1A (uroplakin 1A)
- CDHR4 (cadherin related family member 4)
- LIN7B (lin-7 cell polarity scaffold B)
- RORC (RAR related orphan receptor C)
- CHST5 (carbohydrate sulfotransferase 5)
- KEL (Kell metallo-endopeptidase (Kell blood group))
- TMEM102 (transmembrane protein 102)
- SLC13A4 (solute carrier family 13 member 4)
- NFKBIA (NFKB inhibitor alpha)
- SPRYD3 (SPRY domain containing 3)
- BUB1B-PAK6 (BUB1B-PAK6 readthrough)
- EPS8 (EGFR pathway substrate 8, signaling adaptor)
- ZNF181 (zinc finger protein 181)
- EEIG1 (estrogen-induced osteoclastogenesis regulator 1)
- PTCH1 (patched 1)
- FAAP100 (FA core complex associated protein 100)
- KCNJ13 (potassium inwardly rectifying channel subfamily J member 13)
- CMTM4 (CKLF like MARVEL transmembrane domain containing 4)
- LETM2 (leucine zipper and EF-hand containing transmembrane protein 2)
- HS2ST1 (heparan sulfate 2-O-sulfotransferase 1)
- UBAC1 (UBA domain containing 1)
- PCCA (propionyl-CoA carboxylase subunit alpha)
- MUC3A (mucin 3A, cell surface associated)
- FECH (ferrochelatase)
- NTSR1 (neurotensin receptor 1)
- OFD1 (OFD1 centriole and centriolar satellite protein)
- NECAP1 (NECAP endocytosis associated 1)
- ZBTB45 (zinc finger and BTB domain containing 45)
- TAGLN3 (transgelin 3)
- ZNF429 (zinc finger protein 429)
- ZNF830 (zinc finger protein 830)
- TOMM7 (translocase of outer mitochondrial membrane 7)
- ZNF524 (zinc finger protein 524)
- QRICH2 (glutamine rich 2)
- GLRB (glycine receptor beta)
- SCTR (secretin receptor)
- TOX4 (TOX high mobility group box family member 4)
- MPHOSPH9 (M-phase phosphoprotein 9)
- CACNA1C (calcium voltage-gated channel subunit alpha1 C)
- NOVA1 (NOVA alternative splicing regulator 1)
- HIRA (histone cell cycle regulator)
- PTRHD1 (peptidyl-tRNA hydrolase domain containing 1)
- TSPYL4 (TSPY like 4)
- TENT2 (terminal nucleotidyltransferase 2)
- EXTL2 (exostosin like glycosyltransferase 2)
- DCBLD1 (discoidin, CUB and LCCL domain containing 1)
- BRAP (BRCA1 associated protein)
- TENM1 (teneurin transmembrane protein 1)
- ME3 (malic enzyme 3)
- CD52 (CD52 molecule)
- MANEAL (mannosidase endo-alpha like)
- TM4SF18 (transmembrane 4 L six family member 18)
- MKX (mohawk homeobox)
- SQSTM1 (sequestosome 1)

Set: BCL2L2
